Organism: Homo sapiens
Source: CM4AI KOLF21J CRISPRi Gene Perturbation Atlas, Harmonizome

Up-regulated genes (273):
ACKR1, ADM5, AIRE, AKAP5, ALAS2, ALLC, AMMECR1, ANXA1, ANXA13, ARRDC2, ATP13A4, AZGP1, BOLA2B, BTN1A1, C11orf87, C18orf63, C22orf42, C2orf69, C2orf80, CAPN1, CARD16, CARMIL3, CATSPERD, CBS, CCDC112,
CCDC152, CCDC87, CCDC93, CCL5, CCR4, CDA, CDCP2, CDH17, CENPH, CES4A, CFAP141, CFAP157, CFAP299, CFAP52, CHCT1, CHM, CHTF8, CIMIP2C, CIMIP7, CLC, CLCNKA, CLDN5, CNGA4, COL15A1, COLQ,
COX4I1, CPB2, CPT1A, CREBZF, CRHR1, CSNK2A2IP, CTSF, CX3CR1, CXCL1, CXCL16, CYP26A1, DACT2, DDX43, DDX5, DIS3L2, DMP1, DNAJB7, EDN3, EEF1A1, EEF1B2, EGFLAM, ELFN2, EVA1B, F11, FAM107A,
FAM240C, FAM81B, FASTKD4, FBXL13, FITM1, FLI1, FMO1, FTL, FTSJ1, GABARAPL1, GABRR1, GLI4, GPR35, GTF2A1L, HIGD1C, HLA-G, HMGCL, HSD17B8, HSPB2, HSPB6, HTR3C, HTR3E, IL16, IL23R, IL40,
INO80B, INSYN2B, IRX4, IRX5, KCNK4, KHK, KIAA1671, KLF3, LCMT1, LONRF2, LPAR4, MAB21L3, MAGEE1, MAMSTR, MAPK11, MEIS1, MIA, MINDY4B, MOG, MPIG6B, MPP4, MPPED1, MUC6, MYO7B, MYT1L,
NAPSA, NCR3, NDP, NDUFA9, NFAM1, NLRP3, NOTUM, NOX3, NRN1, NRROS, NUDT18, NUF2, NYAP1, OC90, OR1A1, OR51M1, OR52E5, OR52N2, P2RX3, P2RY13, PALMD, PAWR, PCDHB13, PCED1A, PDC,
PDYN, PFKFB1, PFN1, PGR, PHKA1, PHOX2A, PIDD1, PLA2G2C, PLAAT2, PLEKHG7, PLEKHN1, POSTN, POTEJ, POU2AF1, PPP1R27, PRADC1, PRAM1, PSG7, PTGS2, PTH, PTH1R, PTPN20, PTPRB, PTPRH, R3HDML,
RAB36, RAG1, RAMP1, RBM22, RGL4, RGSL1, RHBDL2, RNF112, RNF2, RNF222, RNH1, ROPN1L, RPH3A, RPL10, RPL12, RPL13, RPL17, RPL35A, RPL36, RPL37A, RPL38, RPL9, RPLP1, RPS12, RPS24,
RPS27A, RPS3, RPS7, RPSA, RRP9, RTF1, S1PR1, SACK1A, SAPCD2, SCAI, SCNN1B, SCNN1D, SERF1A, SH2B2, SLC25A31, SLC25A41, SLC33A2, SLC35D2, SLC43A1, SLCO1B1, SLFN5, SOX18, SRGN, SRP19, SSB,
STING1, SYCP2, TBCB, TEKTL1, TERB1, THAP11, TINAG, TLE5, TMED6, TMEM121, TMEM161A, TMEM225B, TMEM51, TMEM64, TRABD2B, TRAF3IP3, TRAM1L1, TRIM16, TRIP6, TRPT1, TRPV3, TSPAN19, TTLL10, TUBB1, UBE2L5,
UBXN10, UFSP1, UGP2, ULBP3, UNC13A, UNC93A, UPK1A, UPK1B, UQCC3, VCX3B, VDAC2, XRN2, YAF2, ZBED6, ZBTB16, ZC2HC1B, ZC3H12D, ZFP57, ZNF420, ZNF48, ZNF649, ZNF888, ZPLD1

Silenced gene: MRPL27
